CSNK2B
Homo sapiens, Harmonizome dataset CM4AI KOLF21J CRISPRi Gene Perturbation Atlas

casein kinase 2, beta polypeptide. This gene encodes the beta subunit of casein kinase II, a ubiquitous protein kinase which regulates metabolic pathways, signal transduction, transcription, translation, and replication. The enzyme is composed of three subunits, alpha, alpha prime and beta, which form a tetrameric holoenzyme. The alpha and alpha prime subunits are catalytic, while the beta subunit serves regulatory functions. The enzyme localizes to the endoplasmic reticulum and the Golgi apparatus. Two transcript variants encoding different isoforms have been found for this gene. [provided by RefSeq, Sep 2013] (NCBI Entrez Gene Database, 1460)

Set type: gene perturbation
Association: gene-gene perturbation associations by differential expression of gene A following perturbation of gene B
Measurement: gene expression by RNA-seq

Increased expression (426):
FAIM2, C1orf141, GPR149, MFAP5, RND2, CFAP65, MSMP, SRPK3, C16orf78, CCNI2, KCTD21, SLC25A45, RBM24, LCN15, TGM6, THTPA, PLCZ1, TEX26, UBXN1, IL12A, ARL5C, NR0B1, C8orf90, SCN2B, CALML6,
OR3A1, FIGLA, P2RY6, WEE2, SIX3, SCG2, HLX, CDH5, LILRA6, IL12B, IGFL2, LIPH, ZNF366, BRDT, ZNF703, HPR, POF1B, ANXA10, NR1I3, TFEC, KLHL1, CH25H, KCNK9, PCDHGB4, IZUMO4,
TFAP2D, IL12RB1, MTNR1B, CCL27, ITGBL1, FNDC1, PGC, CPLX3, CX3CR1, CPB1, CD3E, ADGB, MS4A12, PRDM12, PECAM1, MYOM3, CCL3L3, HRG, PRSS22, SPHK1, GSTT2, CRYAA, LOC105378220, AVP, SLC22A9,
ATOH8, GPR101, KRTAP4-1, ASPA, RPE65, POTEE, CRB1, DNASE1L2, TECRL, FGL2, WDFY4, SCGB3A1, PLIN1, GNLY, CELA3B, APOL3, OLIG3, SSX1, GJB4, OR10A2, LRRC31, RIMBP3, PIK3R6, OR2B6, MNX1,
DNAJC22, CKS1B, OTOF, MCHR1, ARL13A, ITGB3, ITGB7, FGR, SAMD5, LRRC15, CHRNA6, LENEP, GPR33, KLK7, CDRT15L2, DNAAF1, KLK15, GIPC3, C20orf202, PRSS38, DLX5, CD27, FOXS1, CATSPERH, SPMIP7,
ZC3H11C, SMPD1, KIF1C-AS1, FKBP1C, DEFB109B, IL27, H4C14, KCNA7, H1-8, PLAAT4, TMEM271, CNR2, LDLRAD1, SPATS1, TBC1D3B, OR6F1, OR52K1, DOK2, DRD5, ENTPD8, FCMR, RGS21, C1QTNF9, MS4A5, WFDC5,
SYT15, OR52E5, CD53, C2CD4B, PNPLA1, ISL2, RANBP1, SLAMF1, TRADD, CLEC18C, CELA2A, RRH, TBX3, BLNK, GLP2R, PMAIP1, NUDT15, AURKB, ABLIM3, XIRP2, PLCD3, CSF2RA, C6orf118, PRDM14, NAE1,
H3-3A, SF3B2, PSIP1, LEFTY1, MORF4L2, TXN, C12orf57, RPS15, RPS7, RPS10, FASTK, DENND6A, SLC7A10, APIP, CKAP2, SRSF11, ZNF549, SRRD, LEFTY2, RBP7, POPDC1, HINT1, CACNB4, AVEN, STMN1,
DNAJA1, GATM, ATP6V1E1, EXOSC6, ODC1, TRNAU1AP, NEIL2, PON2, KLF2, NSA2, NME4, ACAT2, ARL6IP1, MRPL41, VRK2, PSMD2, H2AX, BAG1, P3H3, NUSAP1, SFPQ, CHMP2A, POLR2A, PTMS, NALCN,
SRSF7, GPCPD1, DBP, CCND1, RALBP1, WBP1, SULT1C4, TMEM167A, SIRAL2, SETDB1, OPN3, NEURL2, PIEZO1, DESI2, CCDC181, SPRING1, ADCK1, DPY30, MAPK1IP1L, RBM34, TASOR, SLC39A7, NADK, GTPBP6, ACTB,
UCHL3, SLC11A1, P2RX3, C16orf54, PPP2R2C, MRPS35, PCDH12, ATXN7L3B, RASL12, NRTN, SKAP2, LPAR4, HDDC2, GGA1, NRBF2, MAGOHB, SCT, PRR22, PGM3, MARCKS, LSM14B, GTF2E2, SEM1, TBC1D20, SREBF1,
BANF1, PBRM1, GALNT13, CXCL3, AFDN, GLIPR2, ZC3H12A, PRKDC, HAX1, KIF20B, TMED9, PRC1, CLDN6, LDHA, ODF2L, SEC31A, ESYT1, BBS12, FBXO30, NUCKS1, TMEM123, CHMP3, VPS39, MSRB2, STRN4,
UQCRB, NEK2, SIX4, ZNF771, PRKRA, TTF1, CLN3, BCCIP, GPX1, TFAP4, MTUS1, USP14, FBXO34, GNAS, SLC28A2, MTHFS, TRIM72, DCAF17, PSMC6, PSMD11, GTF3C6, FBXO17, SPC25, ATP5MJ, PEG10,
SF3B6, GRK5, BEX3, GOLGA1, FJX1, PYCR2, SERPING1, APOO, ARRDC3, FNIP2, HMGN2, ATP5IF1, LBR, LMNB1, CYFIP1, RNF152, DCLK2, FGFBP3, GFPT1, HMGN1, SLBP, PGP, C1RL, ZFR, NBDY,
JAK1, NABP2, CNP, GTF2A2, RTL8B, ATMIN, RSRC2, HSD17B11, FGF14, AGPAT3, UBL5, SMIM10, DYNLL2, RELB, LYPLA1, RTL8C, PKN3, TRIM58, PRP4K, LAMTOR2, QTRT2, KHSRP, ZDHHC21, PGD, RAB27A,
PCBP2, COPS7A, FCF1, ZNF365, TCP11L2, SYT15B, DNAJC8, ALKBH7, PLPPR4, RNASEK, DMXL2, ZNF548, PRMT1, MYCBP, CPA6, C1QTNF6, CEP250, THAP7, RCN2, RBIS, STOX2, FBXW5, RPS21, CDK8, ZNF432,
FTL, S100A11, VPS29, GNG3, MGAT4B, TRIP10, FXYD7, CLSPN, TIMCC, CDC42EP5, MIF, NANS, MICOS13, LMTK3, GLO1, LRP1B, EPM2A, APOC1, TRIM44, ISG20L2, PMM2, EIF4B, WIPF2, MRPL40, PSMD7,
PHTF1

Decreased expression (335):
HCK, KCNC3, NTM, MMP16, B3GALT1, CACNA2D3, GPC3, RPS6KA2, CD24, TBC1D30, PCCA, GTPBP1, OR2H2, NME8, ARHGEF26, LCP2, LRRC4C, LRPAP1, CDK14, LUZP1, DSG3, EDAR, NFAM1, CCL25, DUSP10,
KYNU, DEFB134, PPME1, LGSN, PDZD9, KCND3, NUGGC, CERS3, BTNL2, CRYBB3, RSAD2, NPAP1, ZNF717, RPLP0, C10orf90, GUCY2D, GP1BA, SUN3, LRRIQ4, TCAP, RBBP8NL, TSPAN16, GYS2, TMOD4, TM4SF19,
TEKTIP1, ATAD3C, H2BC17, TMEM225B, PTPN13, EBI3, RGS4, AKR7A3, WNT4, NGEF, GRAPL, DRC5, TMPRSS13, NTN5, PLAC1, RSPH4A, ROR1, XYLT1, SNTG2, RPL39L, TSLP, CRYL1, GALNT17, XDH, COL23A1,
RPS27, IGF1R, CBL, RBFOX1, FOXN3, NUDCD2, ST6GALNAC3, LYRM1, CACNA1G, TMEM132B, TNRC6B, TMEM131L, TRHDE, MAMDC2, OMA1, RGS5, RRM2B, LMOD1, ASCC3, ATF4, RAPGEF2, ZNF730, ARHGAP42, CSNK2B, ATP11A,
MAGI1, GRIA4, SYT1, SLC25A46, VPS37B, P4HA2, PRKG1, PPIC, MLLT3, EXD2, PRR11, PLPP2, ZHX1, DLGAP1, PACS1, SUFU, PDE4DIP, FAM24B, CPZ, TCAIM, TRIQK, FAT3, NXN, ELAVL2, VSTM4,
SHISA9, MCC, DIAPH2, ABI3BP, PLEKHD1, LGI2, GPR176, DOK5, TMEM165, SLC1A3, GDAP1, PDE3A, GPX2, FOXJ1, PCDHGA6, SHANK2, RIMS4, H2AC4, RPL31, SMARCA4, IRS4, ITPK1, RND3, PKNOX1, CUX1,
CCNC, EXT2, PCDH7, ZMAT4, COLEC12, FOXP1, PTCH1, ITGAV, CUBN, MACF1, TMEM132D, DEGS2, CTTNBP2NL, BSG, FRMD4A, DUSP16, ZNF841, DGKI, BBS9, DACH2, BRINP1, MAP2, LCLAT1, ZCCHC24, UNC5D,
GLB1L2, ZFP3, NT5C2, CRIPTO, USO1, GJB7, HDX, ABHD15, FAM161B, ZC3H8, P3H2, PSTPIP1, DDX4, RBM11, PCDH11X, PTPRG, SLC22A31, IDO1, IGDCC4, PHC3, TNS1, SPATA20, TPM1, LEPROT, TFPT,
KCTD8, FAM107B, SYNPR, DAPK1, CFAP95, HECTD4, KLHDC7A, CAMKMT, HDAC2, PHKA1, ERI3, KIAA0319L, ALDH1L2, CUEDC2, PLEKHA5, PKDCC, DENND1A, ISG15, MCM6, HMCN1, LPL, KIF13A, GMDS, EPS15L1, ARID4B,
PTPRJ, HSBP1L1, STARD4, MLIP, CDKN1A, OPLAH, RIPK4, RAI14, IGF2BP2, DNAH9, ZNF502, BAALC, XKR4, ZBTB44, ZBTB20, ZNF385B, FOXP4, SBF2, LMO3, HLA-A, LINGO2, C1orf21, LDB2, OLA1, SSH1,
KRTDAP, OSBPL1A, ANK1, ZNF738, UNG, WDR27, GPRC5C, HNRNPDL, MRPS18A, PPP2R2B, C3orf49, NPIPA5, APELA, ABTB3, TMEM26, CNKSR2, CPNE9, RBMX, NRIP1, ANKRD13C, ITPR2, IGSF21, ANKRD18A, SMOC2, CTDSP1,
RORA, APP, RPL28, PDIK1L, SLIT2, LYN, CHRNB4, FHIP1A, MEIS2, ADCY2, MLPH, NOS1AP, CSMD2, ENPP5, TNIK, MROH7, SKIC2, RIMS2, THY1, TMEM106A, KDELR3, TMCC3, GCNT2, GNAQ, TMSB4X,
UGP2, SLC60A1, ZNF287, ZNF764, FARP1, HSPA5, OAT, ACTG1, BID, ITIH5, TBC1D24, STYXL1, DPYSL3, WNT5B, STEAP2, MYO9A, ACP6, BOC, MEGF10, NSDHL, MAP4K4, PLCB4, ADAMTS8, PLD5, TWNK,
BTBD18, SDK2, IFIT5, ZNF90, ATP6V0A1, RUNX1T1, ERC2, KCNMA1, AMOT, RANBP17
